Organism: Homo sapiens
Source: Harmonizome dataset Tahoe Therapeutics Tahoe 100M Perturbation Atlas
Set type: drug perturbation
Association: gene-drug perturbation associations by differential expression of gene following drug perturbation
Measurement: gene expression by RNA-seq

Increased expression (100):
HSP90AB1, HSP90AA1, HSP90B1, SCD, ANXA1, CALR, HSPA8, HSPA5, ZSWIM6, EEF1A1, DST, UBC, NPM1, DYNC1H1, TPM3, RRM2, CANX, PPP6R3, EIF4A2, RPL3, ENO1, ASPH, HNRNPA2B1, LDHA, PEG10,
AHNAK, DNAJC5, HNRNPU, SPTBN1, INTS6, HDAC9, MYL6, NAP1L1, DSCAM, RPL4, HUWE1, PPP1R15A, PDIA6, APLP2, UBR4, GOLGB1, DSPP, ACTR2, SET, EIF3A, CTNNA1, BRD2, TBL1XR1, PTGES3, PDE4D,
USP9X, EEF1G, WWOX, GJA1, LPP, TPI1, EIF4G2, FXR1, HIVEP2, YAP1, CTTN, ADIPOR2, H1-0, FNIP1, TENM3, KDM3A, SDK1, DENND5A, CCSER1, NRDC, RPS3, RPL14, SF3B2, DDX5, NRXN3,
NALF1, CTNND1, ITGA2, PRKDC, PCDH9, RTN3, PDIA4, USP53, MYH9, PIK3R3, AUTS2, YWHAE, RAB1A, ERC1, DDX3X, SPAG9, OGA, PDK4, HSPH1, ITGB1, CSDE1, AXIN2, RPL37, SMCHD1, MACF1

Decreased expression (100):
VIM, TMSB10, AREG, SMURF2, RPL35A, NLGN1, PFN1, CELF2, MYL12B, NHSL1, NR5A2, KPNB1, RPS21, HMGA1, ANKRD12, RASAL2, DPYD, PHLDA1, EGR1, SRGAP1, ATP5F1B, PCDH7, RPL11, CNRIP1, RPL36,
FTL, RPS6, RPS19, CCN2, RPLP1, GAPDH, KRR1, RPS16, EDN1, PCBP2, RPLP2, YBX3, WDR43, KIF18B, RPS23, CUBN, CMSS1, VDAC1, KHDRBS1, CBX3, PABPC1, ZBTB20, EDARADD, RPL28, TMEM123,
RERE, GCG, UAP1, PRR11, RBM25, DLC1, CRIM1, RPS26, BIRC6, NUCKS1, ZNF804A, RPS14, POLR2A, RPL23, RPL34, RPL8, RPL32, TOP2A, RPL9, CARD16, S100A9, RPL38, SREK1, CENPF, RPL37A,
FAM3C, NAV3, SLC25A5, KCNQ5, RPL36A, SPATS2, BCAS3, RPLP0, RPL19, PA2G4, HMGB1, RPS15, EIF5B, JMJD1C, BTG3, S100A6, PPDPF, ADGRG6, MTHFD2, TMEM41B, GARS1, CDK17, COXFA4, MTHFD1L, CCT6A

Gene set: Brivudine_A-427
Brivudine perturbation in A-427 cell line (Tahoe Therapeutics)
